Organism: Homo sapiens
Source: Harmonizome dataset Tahoe Therapeutics Tahoe 100M Perturbation Atlas
Set type: drug perturbation
Association: gene-drug perturbation associations by differential expression of gene following drug perturbation
Measurement: gene expression by RNA-seq

Increased expression (100):
HSP90B1, VIM, EEF2, FTH1, HSP90AA1, CD55, GBE1, IGFBP3, CANX, PDE3A, RPS8, PCBP2, FN1, ESYT2, RPL26, XYLT1, RPS12, RACK1, BASP1, ENO1, SMOC1, RPS3, RPS6, SPTBN1, LOC102724023,
HSP90AB1, LSAMP, TNFAIP3, LGALS3, MAP7, SFTPA2, RPL37A, HERC4, BNIP3L, CACNA2D3, STC2, PDE10A, NPM1, RPS2, FMNL2, LDHA, DPP10, DNER, NIPA1, SMAD2, EEF1A1, B2M, RPL31, NDRG1, MYOF,
RPL12, WARS1, AKAP12, CDH13, SLC2A3, BNIP3, SQSTM1, EIF1, NAP1L1, IRS2, CHL1, RPS17, AUTS2, SRRM2, DGKD, OLFML2A, PPP1R15A, NR4A3, P4HA1, NRXN3, TPM3, CTNNA1, RPS27, RAPH1, CTIF,
DYNC1H1, RPL37, NR4A2, DDIT4, INHBA, SLC44A1, PGK1, RPS4X, RAD51B, ERO1A, RPS27A, HNRNPA1, ATP2B1, CTBP2, FLRT2, P4HB, CLU, CTSL, RPL3, RPL9, TIPARP, HIVEP2, FNIP1, FAM107B, CD109

Decreased expression (100):
EFNA5 CDH11 GDA GAPDH SMYD3 TXNRD1 SLC7A11 NRCAM ASPH TFPI2 SEMA3A NEK7 SPOCK1 NPAS2 DCBLD2 TRIO TM4SF1 RTN4 ENAH SLC39A8 VCL CXCL8 EPB41L3 ADAMTS6 TFPI
RTN1 GRAMD1B TNPO1 CTSC HNRNPA2B1 NAMPT PCBP3 SCD TMSB10 RBM39 BCAR3 AKR1C1 AP1S3 COL4A5 ABCC2 NCOA7 MDM2 OSMR PTGR1 PSD3 IGF2BP3 KYNU PHF20 PTPN12 ARHGAP29
ITPRID2 ASPM SRGN PHLDB2 MAP3K20 ANKRD17 SRGAP1 BMERB1 OGA KIF21A ASH1L DOCK4 PBX1 DST CARD16 SLC7A2 ATAD1 WWTR1 NF1 ITGB1 GNAS PRRC2B CENPF PALLD LPGAT1
SPRED2 UBE2H RBMS2 DIAPH2 AOPEP TUSC3 AGFG1 PABPC1 SLC38A2 CFLAR CLIP1 RBMS3 DOCK5 CDK17 DPYD CSGALNACT1 ZNF804A MKI67 HNRNPH1 UBE2D2 STXBP5 THOC2 ACACA PUM2 TOP2A

Set: RMC-6236_NCI-H460
RMC-6236 perturbation in NCI-H460 cell line (Tahoe Therapeutics)
